Organism: Homo sapiens
Source: Harmonizome dataset Tahoe Therapeutics Tahoe 100M Perturbation Atlas
Set type: drug perturbation
Association: gene-drug perturbation associations by differential expression of gene following drug perturbation
Measurement: gene expression by RNA-seq

Increased expression (100):
PTGS2 CXCL8 HSPA5 FTH1 HSP90B1 ERO1A CANX NPM1 NAMPT RBPJ SOD2 SUCO FAM13A HSP90AB1 GBE1 RAB1A PLOD2 RLF PSMD14 CALR ENO1 NUP58 WAC PABPC1 PPP2R2A
HELZ ARL6IP1 FNDC3B INSIG2 QKI YWHAZ USP3 ZNF292 DYRK1A HILPDA RHEB PCBP2 DNAJC1 UBA6 GPRC5A RAD21 RNF145 PLEKHA5 TIPARP LCORL FXR1 USP12 PDIA3 TNKS TOP2A
ARL8B WDR45B BNIP3L PGK1 DHX15 RAB7A SEC23A RICTOR TXNRD1 PPP1R15B BHLHE40 P4HA1 YME1L1 BIRC6 BTAF1 ANKRD11 TFG SEC31A ARID2 CTNNA1 RAB6A CNOT2 ARID4B GFPT1 ECT2
MKLN1 CAPZA2 YWHAE CLINT1 YAP1 ARIH1 USP15 RYBP TPD52 MARCHF6 CUL3 PLEKHB2 PDS5A UBE2D3 NUCKS1 TFRC CALU MXI1 PUM2 DIAPH3 IL6 CDC27 NSUN2 SDCBP SSBP2

Decreased expression (100):
- ITGA2 (integrin subunit alpha 2)
- MT2A (metallothionein 2A)
- DCBLD2 (discoidin, CUB and LCCL domain containing 2)
- GAPDH (glyceraldehyde-3-phosphate dehydrogenase)
- HMGA2 (high mobility group AT-hook 2)
- FN1 (fibronectin 1)
- NRG1 (neuregulin 1)
- ASPH (aspartate beta-hydroxylase)
- GLIS3 (GLIS family zinc finger 3)
- IFI16 (interferon gamma inducible protein 16)
- TMEM156 (transmembrane protein 156)
- FTL (ferritin light chain)
- IFI27 (interferon alpha inducible protein 27)
- ITGA1 (integrin subunit alpha 1)
- NDRG1 (N-myc downstream regulated 1)
- RPS6 (ribosomal protein S6)
- SMYD3 (SET and MYND domain containing 3)
- AKAP12 (A-kinase anchoring protein 12)
- VCL (vinculin)
- NRP1 (neuropilin 1)
- TMSB10 (thymosin beta 10)
- GCC2 (GRIP and coiled-coil domain containing 2)
- NRIP1 (nuclear receptor interacting protein 1)
- OSMR (oncostatin M receptor)
- PTMA (prothymosin alpha)
- DST (dystonin)
- LOC102724023 (glutamine amidotransferase class 1 domain containing 3B)
- RPL9 (ribosomal protein L9)
- SLC20A1 (solute carrier family 20 member 1)
- TAS2R14 (taste 2 receptor member 14)
- CAB39 (calcium binding protein 39)
- AKAP9 (A-kinase anchoring protein 9)
- MCTP2 (multiple C2 and transmembrane domain containing 2)
- RPL37A (ribosomal protein L37a)
- SVIL (supervillin)
- ETV1 (ETS variant transcription factor 1)
- TFPI2 (tissue factor pathway inhibitor 2)
- BASP1 (brain abundant membrane attached signal protein 1)
- EFNA5 (ephrin A5)
- SQSTM1 (sequestosome 1)
- SHB (SH2 domain containing adaptor protein B)
- B4GALT5 (beta-1,4-galactosyltransferase 5)
- SOX4 (SRY-box transcription factor 4)
- TMEM165 (transmembrane protein 165)
- NPC1 (NPC intracellular cholesterol transporter 1)
- S100A6 (S100 calcium binding protein A6)
- LOXL2 (lysyl oxidase like 2)
- RPL26 (ribosomal protein L26)
- ZBTB20 (zinc finger and BTB domain containing 20)
- SEPTIN9 (septin 9)
- TFPI (tissue factor pathway inhibitor)
- CDH11 (cadherin 11)
- HSP90AA1 (heat shock protein 90 alpha family class A member 1)
- TXNIP (thioredoxin interacting protein)
- RPL34 (ribosomal protein L34)
- PLAUR (plasminogen activator, urokinase receptor)
- TSC22D1 (TSC22 domain family member 1)
- VEGFA (vascular endothelial growth factor A)
- UBXN4 (UBX domain protein 4)
- ST3GAL1 (ST3 beta-galactoside alpha-2,3-sialyltransferase 1)
- WWTR1 (WW domain containing transcription regulator 1)
- AHR (aryl hydrocarbon receptor)
- ITGA3 (integrin subunit alpha 3)
- PPFIBP1 (PPFIB scaffold protein 1)
- RASAL2 (RAS protein activator like 2)
- TGFBR2 (transforming growth factor beta receptor 2)
- LTBP1 (latent transforming growth factor beta binding protein 1)
- TM4SF1 (transmembrane 4 L six family member 1)
- NTN4 (netrin 4)
- HIVEP3 (HIVEP zinc finger 3)
- RPLP1 (ribosomal protein lateral stalk subunit P1)
- GNAS (GNAS complex locus)
- RPS21 (ribosomal protein S21)
- VIM (vimentin)
- ETV6 (ETS variant transcription factor 6)
- DHRS3 (dehydrogenase/reductase 3)
- RAI14 (retinoic acid induced 14)
- HMGA1 (high mobility group AT-hook 1)
- N4BP2L2 (NEDD4 binding protein 2 like 2)
- PTPRD (protein tyrosine phosphatase receptor type D)
- CAPN2 (calpain 2)
- DUSP5 (dual specificity phosphatase 5)
- RAD51B (RAD51 paralog B)
- HLA-B (major histocompatibility complex, class I, B)
- DNAH14 (dynein axonemal heavy chain 14)
- ADAM8 (ADAM metallopeptidase domain 8)
- RPS19 (ribosomal protein S19)
- CHD9 (chromodomain helicase DNA binding protein 9)
- ZC3HAV1 (zinc finger CCCH-type containing, antiviral 1)
- XIAP (X-linked inhibitor of apoptosis)
- FHIT (fragile histidine triad diadenosine triphosphatase)
- EXT1 (exostosin glycosyltransferase 1)
- ARHGAP35 (Rho GTPase activating protein 35)
- GUK1 (guanylate kinase 1)
- SH3RF1 (SH3 domain containing ring finger 1)
- RNF213 (ring finger protein 213)
- AGO2 (argonaute RISC catalytic component 2)
- HPS3 (HPS3 biogenesis of lysosomal organelles complex 2 subunit 1)
- SUMF1 (sulfatase modifying factor 1)
- HIPK2 (homeodomain interacting protein kinase 2)

Gene list: Hesperidin_SW 900
Hesperidin perturbation in SW 900 cell line (Tahoe Therapeutics)
